Organism: Homo sapiens
Source: Enrichr library LINCS L1000 Chem Pert
Set type: genes differentially expressed after treatment with a drug or compound
Resource: https://clue.io/

Up-regulated or higher (43):
ADH5, ANK2, ATXN10, AURKA, BTBD2, C6orf62, CANT1, CASKIN2, CERS4, CXCR6, DNMT1, E2F3, EHD1, ERG28, ETV2, FAXDC2, FPGS, GRM4, HDC, IDH3A, ITGB3, KCNK10, LHX1, LYRM1, MLEC,
MVB12B, NPAS1, P2RY14, P2RY2, PAX8, RBCK1, RBM6, REEP4, SFRP1, TP53BP1, TRIM13, WASHC3, ZNF783, ZNF787, ZNF79, ZNHIT2, ZNHIT3, ZNHIT6

Down-regulated or lower (34):
- ABCF2 (ATP binding cassette subfamily F member 2)
- ACHE (acetylcholinesterase (Yt blood group))
- ACSBG1 (acyl-CoA synthetase bubblegum family member 1)
- AKAP13 (A-kinase anchoring protein 13)
- ANGPTL2 (angiopoietin like 2)
- ATP6V0C (ATPase H+ transporting V0 subunit c)
- BAG4 (BAG cochaperone 4)
- BAMBI (BMP and activin membrane bound inhibitor)
- BAZ2A (bromodomain adjacent to zinc finger domain 2A)
- BCAN (brevican)
- BCLAF1 (BCL2 associated transcription factor 1)
- BEND5 (BEN domain containing 5)
- BIRC3 (baculoviral IAP repeat containing 3)
- C11orf71 (chromosome 11 open reading frame 71)
- CALU (calumenin)
- CCL5 (C-C motif chemokine ligand 5)
- CCNH (cyclin H)
- CD6 (CD6 molecule)
- CDKN2D (cyclin dependent kinase inhibitor 2D)
- CHD7 (chromodomain helicase DNA binding protein 7)
- CHI3L1 (chitinase 3 like 1)
- CNDP2 (carnosine dipeptidase 2)
- EFNA4 (ephrin A4)
- ERG (ETS transcription factor ERG)
- GABBR1 (gamma-aminobutyric acid type B receptor subunit 1)
- HLA-DMA (major histocompatibility complex, class II, DM alpha)
- HUS1 (HUS1 checkpoint clamp component)
- NFKBIE (NFKB inhibitor epsilon)
- PLXNA1 (plexin A1)
- RFX5 (regulatory factor X5)
- SH3BP5 (SH3 domain binding protein 5)
- SLC5A6 (solute carrier family 5 member 6)
- TMPRSS3 (transmembrane serine protease 3)
- TSKU (tsukushi, small leucine rich proteoglycan)

Gene list: CPC014 HA1E 6H-hts 12526-10.0
